Organism: Homo sapiens
Source: Harmonizome dataset Tahoe Therapeutics Tahoe 100M Perturbation Atlas
Set type: drug perturbation
Association: gene-drug perturbation associations by differential expression of gene following drug perturbation
Measurement: gene expression by RNA-seq

Increased expression (100):
- FTH1 (ferritin heavy chain 1)
- HSPA8 (heat shock protein family A (Hsp70) member 8)
- IGF2 (insulin like growth factor 2)
- AKAP12 (A-kinase anchoring protein 12)
- FTL (ferritin light chain)
- RPL36 (ribosomal protein L36)
- RPS3 (ribosomal protein S3)
- MT2A (metallothionein 2A)
- RPL23 (ribosomal protein L23)
- RACK1 (receptor for activated C kinase 1)
- PM20D1 (peptidase M20 domain containing 1)
- MKI67 (marker of proliferation Ki-67)
- NTN4 (netrin 4)
- RPS19 (ribosomal protein S19)
- GRAMD1B (GRAM domain containing 1B)
- RNF213 (ring finger protein 213)
- RPS2 (ribosomal protein S2)
- PPDPF (pancreatic progenitor cell differentiation and proliferation factor)
- FLNA (filamin A)
- VPS72 (vacuolar protein sorting 72 homolog)
- EEF1A1 (eukaryotic translation elongation factor 1 alpha 1)
- WWOX (WW domain containing oxidoreductase)
- CDK2AP2 (cyclin dependent kinase 2 associated protein 2)
- RPL3 (ribosomal protein L3)
- MYH9 (myosin heavy chain 9)
- TUBB4B (tubulin beta 4B class IVb)
- RPS18 (ribosomal protein S18)
- PRPF8 (pre-mRNA processing factor 8)
- LAMA5 (laminin subunit alpha 5)
- CST3 (cystatin C)
- ARID1A (AT-rich interaction domain 1A)
- BNIP3 (BCL2 interacting protein 3)
- SHANK2 (SH3 and multiple ankyrin repeat domains 2)
- RPL37A (ribosomal protein L37a)
- EIF4H (eukaryotic translation initiation factor 4H)
- RNASEH2A (ribonuclease H2 subunit A)
- FAT1 (FAT atypical cadherin 1)
- RAD51B (RAD51 paralog B)
- ZFP36 (ZFP36 zinc finger CCCH-type)
- ARHGDIA (Rho GDP dissociation inhibitor alpha)
- TMEM14C (transmembrane protein 14C)
- VEGFA (vascular endothelial growth factor A)
- PRRC2A (proline rich coiled-coil 2A)
- NUCB1 (nucleobindin 1)
- HGS (hepatocyte growth factor-regulated tyrosine kinase substrate)
- EEF1G (eukaryotic translation elongation factor 1 gamma)
- EIF3A (eukaryotic translation initiation factor 3 subunit A)
- NFE2L1 (NFE2 like bZIP transcription factor 1)
- RPS17 (ribosomal protein S17)
- RPS12 (ribosomal protein S12)
- RPL18 (ribosomal protein L18)
- PLEC (plectin)
- RPS27 (ribosomal protein S27)
- CALM2 (calmodulin 2)
- PCNT (pericentrin)
- SEC61A1 (SEC61 translocon subunit alpha 1)
- YTHDF1 (YTH N6-methyladenosine RNA binding protein F1)
- AGPAT1 (1-acylglycerol-3-phosphate O-acyltransferase 1)
- HNRNPUL1 (heterogeneous nuclear ribonucleoprotein U like 1)
- EGR1 (early growth response 1)
- BRD2 (bromodomain containing 2)
- HADHA (hydroxyacyl-CoA dehydrogenase trifunctional multienzyme complex subunit alpha)
- EIF5AL1 (eukaryotic translation initiation factor 5A like 1)
- KMT2D (lysine methyltransferase 2D)
- THSD4 (thrombospondin type 1 domain containing 4)
- PRELID1 (PRELI domain containing 1)
- AHNAK2 (AHNAK nucleoprotein 2)
- GPS2 (G protein pathway suppressor 2)
- PFN1 (profilin 1)
- MDC1 (mediator of DNA damage checkpoint 1)
- CHMP7 (charged multivesicular body protein 7)
- DRAP1 (DR1 associated protein 1)
- TMED9 (transmembrane p24 trafficking protein 9)
- UBE2G2 (ubiquitin conjugating enzyme E2 G2)
- ZC3H18 (zinc finger CCCH-type containing 18)
- GPX4 (glutathione peroxidase 4)
- MINK1 (misshapen like kinase 1)
- FBRSL1 (fibrosin like 1)
- PTBP1 (polypyrimidine tract binding protein 1)
- TSPYL2 (TSPY like 2)
- NEDD8 (NEDD8 ubiquitin like modifier)
- EPC2 (enhancer of polycomb 2)
- CTIF (cap binding complex dependent translation initiation factor)
- EIF4B (eukaryotic translation initiation factor 4B)
- ROMO1 (reactive oxygen species modulator 1)
- WDR62 (WD repeat domain 62)
- SSR1 (signal sequence receptor subunit 1)
- ATP5MF (ATP synthase membrane subunit f)
- STC2 (stanniocalcin 2)
- CD68 (CD68 molecule)
- PABPN1 (poly(A) binding protein nuclear 1)
- RNPS1 (RNA binding protein with serine rich domain 1)
- STC1 (stanniocalcin 1)
- PSMA7 (proteasome 20S subunit alpha 7)
- KIFC1 (kinesin family member C1)
- EEF2 (eukaryotic translation elongation factor 2)
- UBE2C (ubiquitin conjugating enzyme E2 C)
- U2AF2 (U2 small nuclear RNA auxiliary factor 2)
- CDH4 (cadherin 4)
- SUPT6H (SPT6 homolog, histone chaperone and transcription elongation factor)

Decreased expression (100):
- VIM (vimentin)
- TXNRD1 (thioredoxin reductase 1)
- ZFAND3 (zinc finger AN1-type containing 3)
- TM4SF1 (transmembrane 4 L six family member 1)
- RBM39 (RNA binding motif protein 39)
- ERO1A (endoplasmic reticulum oxidoreductase 1 alpha)
- TFPI2 (tissue factor pathway inhibitor 2)
- MKLN1 (muskelin 1)
- HSPA5 (heat shock protein family A (Hsp70) member 5)
- PTK2 (protein tyrosine kinase 2)
- FNDC3B (fibronectin type III domain containing 3B)
- HSP90AB1 (heat shock protein 90 alpha family class B member 1)
- NFAT5 (nuclear factor of activated T cells 5)
- EIF1 (eukaryotic translation initiation factor 1)
- YWHAZ (tyrosine 3-monooxygenase/tryptophan 5-monooxygenase activation protein zeta)
- DENND4A (DENN domain containing 4A)
- PLOD2 (procollagen-lysine,2-oxoglutarate 5-dioxygenase 2)
- PDE4D (phosphodiesterase 4D)
- ERBIN (erbb2 interacting protein)
- RAB1A (RAB1A, member RAS oncogene family)
- ZNF207 (zinc finger protein 207)
- GAPDH (glyceraldehyde-3-phosphate dehydrogenase)
- TBL1XR1 (TBL1X/Y related 1)
- NOP58 (NOP58 ribonucleoprotein)
- HNRNPA2B1 (heterogeneous nuclear ribonucleoprotein A2/B1)
- NEDD4L (NEDD4 like E3 ubiquitin protein ligase)
- WAC (WW domain containing adaptor with coiled-coil)
- KHDC4 (KH domain containing 4, pre-mRNA splicing factor)
- SLC38A1 (solute carrier family 38 member 1)
- FBXO11 (F-box protein 11)
- USP3 (ubiquitin specific peptidase 3)
- RBM25 (RNA binding motif protein 25)
- PABPC1 (poly(A) binding protein cytoplasmic 1)
- PSMD14 (proteasome 26S subunit, non-ATPase 14)
- KMT2E (lysine methyltransferase 2E (inactive))
- FMNL2 (formin like 2)
- RTN4 (reticulon 4)
- SPAG9 (sperm associated antigen 9)
- ZNF292 (zinc finger protein 292)
- ARIH1 (ariadne RBR E3 ubiquitin protein ligase 1)
- MAP4K5 (mitogen-activated protein kinase kinase kinase kinase 5)
- HSP90B1 (heat shock protein 90 beta family member 1)
- FAM168A (family with sequence similarity 168 member A)
- TRIO (trio Rho guanine nucleotide exchange factor)
- POTEF (POTE ankyrin domain family member F)
- SLC38A2 (solute carrier family 38 member 2)
- RPS4Y1 (ribosomal protein S4 Y-linked 1)
- IER3 (immediate early response 3)
- TRA2A (transformer 2 alpha homolog)
- ASH1L (ASH1 like histone lysine methyltransferase)
- CRIM1 (cysteine rich transmembrane BMP regulator 1)
- CANX (calnexin)
- USP34 (ubiquitin specific peptidase 34)
- KDM3A (lysine demethylase 3A)
- HNRNPU (heterogeneous nuclear ribonucleoprotein U)
- ABL2 (ABL proto-oncogene 2, non-receptor tyrosine kinase)
- PDIA3 (protein disulfide isomerase family A member 3)
- UBR5 (ubiquitin protein ligase E3 component n-recognin 5)
- FXR1 (FMR1 autosomal homolog 1)
- HIF1A (hypoxia inducible factor 1 subunit alpha)
- KTN1 (kinectin 1)
- CNOT1 (CCR4-NOT transcription complex subunit 1)
- TOP2A (DNA topoisomerase II alpha)
- ARID4B (AT-rich interaction domain 4B)
- WTAP (WT1 associated protein)
- ADAM17 (ADAM metallopeptidase domain 17)
- AFF4 (ALF transcription elongation factor 4)
- MYOF (myoferlin)
- PPP2R2A (protein phosphatase 2 regulatory subunit Balpha)
- PARD3 (par-3 family cell polarity regulator)
- RAD21 (RAD21 cohesin complex component)
- NAP1L1 (nucleosome assembly protein 1 like 1)
- KIF5B (kinesin family member 5B)
- RHOA (ras homolog family member A)
- ROBO2 (roundabout guidance receptor 2)
- LANCL1 (LanC like glutathione S-transferase 1)
- MAP1LC3B (microtubule associated protein 1 light chain 3 beta)
- PTP4A1 (protein tyrosine phosphatase 4A1)
- SEPTIN7 (septin 7)
- PDLIM5 (PDZ and LIM domain 5)
- VPS13B (vacuolar protein sorting 13 homolog B)
- ANKRD11 (ankyrin repeat domain 11)
- TPD52 (tumor protein D52)
- RICTOR (RPTOR independent companion of MTOR complex 2)
- YBX3 (Y-box binding protein 3)
- SEMA3C (semaphorin 3C)
- TFG (trafficking from ER to golgi regulator)
- WDR43 (WD repeat domain 43)
- MARCHF6 (membrane associated ring-CH-type finger 6)
- FAM107B (family with sequence similarity 107 member B)
- DYRK1A (dual specificity tyrosine phosphorylation regulated kinase 1A)
- PCBP2 (poly(rC) binding protein 2)
- MAP3K2 (mitogen-activated protein kinase kinase kinase 2)
- SRGAP1 (SLIT-ROBO Rho GTPase activating protein 1)
- CAMTA1 (calmodulin binding transcription activator 1)
- JMJD1C (jumonji domain containing 1C)
- NPM1 (nucleophosmin 1)
- BIRC6 (baculoviral IAP repeat containing 6)
- RBM33 (RNA binding motif protein 33)
- HSP90AA1 (heat shock protein 90 alpha family class A member 1)

Set: Piroxicam_NCI-H2030
Piroxicam perturbation in NCI-H2030 cell line (Tahoe Therapeutics)
